Organism: Homo sapiens
Source: Enrichr library LINCS L1000 Chem Pert
Set type: genes differentially expressed after treatment with a drug or compound
Resource: https://clue.io/

Up-regulated or higher (128):
- ECM1 (extracellular matrix protein 1)
- ARHGEF16 (Rho guanine nucleotide exchange factor 16)
- ATP6V0E1 (ATPase H+ transporting V0 subunit e1)
- BCAP29 (B cell receptor associated protein 29)
- NTRK2 (neurotrophic receptor tyrosine kinase 2)
- TCF7 (transcription factor 7)
- NBR1 (NBR1 autophagy cargo receptor)
- TCF3 (transcription factor 3)
- TMEM258 (transmembrane protein 258)
- GOLPH3 (golgi phosphoprotein 3)
- LHCGR (luteinizing hormone/choriogonadotropin receptor)
- ESR1 (estrogen receptor 1)
- ATF7IP (activating transcription factor 7 interacting protein)
- CEP104 (centrosomal protein 104)
- MEIS3P1 (Meis homeobox 3 pseudogene 1)
- CALM1 (calmodulin 1)
- MTERF3 (mitochondrial transcription termination factor 3)
- CLPP (caseinolytic mitochondrial matrix peptidase proteolytic subunit)
- ISL1 (ISL LIM homeobox 1)
- NCAPD2 (non-SMC condensin I complex subunit D2)
- MAP2K2 (mitogen-activated protein kinase kinase 2)
- DUSP7 (dual specificity phosphatase 7)
- CDK10 (cyclin dependent kinase 10)
- CYSLTR2 (cysteinyl leukotriene receptor 2)
- DKK3 (dickkopf Wnt signaling pathway inhibitor 3)
- ARIH2 (ariadne RBR E3 ubiquitin protein ligase 2)
- CCND2 (cyclin D2)
- CASP10 (caspase 10)
- RBM6 (RNA binding motif protein 6)
- CLCNKB (chloride voltage-gated channel Kb)
- IMPDH1 (inosine monophosphate dehydrogenase 1)
- LHFPL6 (LHFPL tetraspan subfamily member 6)
- PDE4DIP (phosphodiesterase 4D interacting protein)
- CAPN3 (calpain 3)
- RAB11FIP2 (RAB11 family interacting protein 2)
- HLF (HLF transcription factor, PAR bZIP family member)
- MBNL1 (muscleblind like splicing regulator 1)
- CD4 (CD4 molecule)
- ITGA2 (integrin subunit alpha 2)
- ALDH1A2 (aldehyde dehydrogenase 1 family member A2)
- TGFB1 (transforming growth factor beta 1)
- NEU2 (neuraminidase 2)
- CAPN10 (calpain 10)
- CCL5 (C-C motif chemokine ligand 5)
- WWC2 (WW and C2 domain containing 2)
- SRCAP (Snf2 related CREBBP activator protein)
- CHCHD7 (coiled-coil-helix-coiled-coil-helix domain containing 7)
- MRPL24 (mitochondrial ribosomal protein L24)
- AFF1 (ALF transcription elongation factor 1)
- AP2S1 (adaptor related protein complex 2 subunit sigma 1)
- AKAP13 (A-kinase anchoring protein 13)
- HNRNPR (heterogeneous nuclear ribonucleoprotein R)
- CASKIN2 (CASK interacting protein 2)
- MAP3K11 (mitogen-activated protein kinase kinase kinase 11)
- ANKRD12 (ankyrin repeat domain 12)
- AKR1C1 (aldo-keto reductase family 1 member C1)
- CBLB (Cbl proto-oncogene B)
- DDX31 (DEAD-box helicase 31)
- SLC35A1 (solute carrier family 35 member A1)
- MTMR7 (myotubularin related protein 7)
- IREB2 (iron responsive element binding protein 2)
- HLTF (helicase like transcription factor)
- BOP1 (BOP1 ribosomal biogenesis factor)
- NARS1 (asparaginyl-tRNA synthetase 1)
- CPNE6 (copine 6)
- CD81 (CD81 molecule)
- OGT (O-linked N-acetylglucosamine (GlcNAc) transferase)
- GRWD1 (glutamate rich WD repeat containing 1)
- ARHGEF17 (Rho guanine nucleotide exchange factor 17)
- XK (X-linked Kx blood group antigen, Kell and VPS13A binding protein)
- XPNPEP2 (X-prolyl aminopeptidase 2)
- KIF17 (kinesin family member 17)
- GFAP (glial fibrillary acidic protein)
- PRDM16 (PR/SET domain 16)
- CEP57 (centrosomal protein 57)
- MARCKS (myristoylated alanine rich protein kinase C substrate)
- FBLN1 (fibulin 1)
- ASMT (acetylserotonin O-methyltransferase)
- SNHG20 (small nucleolar RNA host gene 20)
- BFAR (bifunctional apoptosis regulator)
- CAPN6 (calpain 6)
- CLN3 (CLN3 lysosomal/endosomal transmembrane protein, battenin)
- DYNLL1 (dynein light chain LC8-type 1)
- BLVRB (biliverdin reductase B)
- HDC (histidine decarboxylase)
- CDK6 (cyclin dependent kinase 6)
- IFNA2 (interferon alpha 2)
- ADAMTS8 (ADAM metallopeptidase with thrombospondin type 1 motif 8)
- ATP5F1D (ATP synthase F1 subunit delta)
- ARTN (artemin)
- IGKC (immunoglobulin kappa constant)
- GOLGA2 (golgin A2)
- EDA (ectodysplasin A)
- AGPAT2 (1-acylglycerol-3-phosphate O-acyltransferase 2)
- GAPDH (glyceraldehyde-3-phosphate dehydrogenase)
- NOC2L (NOC2 like nucleolar associated transcriptional repressor)
- NCR3 (natural cytotoxicity triggering receptor 3)
- ALDOC (aldolase, fructose-bisphosphate C)
- NR2E1 (nuclear receptor subfamily 2 group E member 1)
- ECEL1 (endothelin converting enzyme like 1)
- ARHGAP26 (Rho GTPase activating protein 26)
- KCTD12 (potassium channel tetramerization domain containing 12)
- LBR (lamin B receptor)
- RPS16 (ribosomal protein S16)
- BCL2 (BCL2 apoptosis regulator)
- IRF1 (interferon regulatory factor 1)
- BUB1 (BUB1 mitotic checkpoint serine/threonine kinase)
- EP300 (EP300 lysine acetyltransferase)
- PLA2G15 (phospholipase A2 group XV)
- NPRL2 (NPR2 like, GATOR1 complex subunit)
- AKT3 (AKT serine/threonine kinase 3)
- AGRN (agrin)
- CCNL2 (cyclin L2)
- CENPN (centromere protein N)
- EHMT1 (euchromatic histone lysine methyltransferase 1)
- CRB1 (crumbs cell polarity complex component 1)
- CHRD (chordin)
- FMO2 (flavin containing dimethylaniline monoxygenase 2)
- ADM (adrenomedullin)
- PYY (peptide YY)
- MAVS (mitochondrial antiviral signaling protein)
- SHTN1 (shootin 1)
- KCTD14 (potassium channel tetramerization domain containing 14)
- RPAP1 (RNA polymerase II associated protein 1)
- DTX3 (deltex E3 ubiquitin ligase 3)
- INVS (inversin)
- ATRX (ATRX chromatin remodeler)
- DOCK6 (dedicator of cytokinesis 6)

Down-regulated or lower (119):
ABCC5, ABHD17A, ADGRE5, ADH1B, ADI1, ANKRA2, ANKRD10, APEX1, APOE, AQP7, ARMH3, ASIC3, ATRAID, BECN1, BTD, CA12, CACYBP, CALCA, CBX8, CCDC57, CDC16, CDC42EP4, CDC6, CDKN2A, CEBPZ,
CEP290, CETN1, CETN3, CFAP68, CHIC2, CILP, CMA1, CMPK1, CNGB1, CNOT6, COL4A3, COL4A6, COLGALT2, COMMD8, COPS7B, COPS8, CPNE3, CTNND1, CUL4B, CYLD, DFFB, DNASE1L3, DNMT1, DPT, DSG2,
DYNLT3, EAF2, ECPAS, EGFR, EID1, EIF3H, ELAVL1, EML3, EXTL1, FANCI, FBXO40, FCER1G, FKBP15, GABRR2, GAPDH, GATA3, GDNF, GDPD5, GMFB, GMNN, GNL3L, GOLPH3L, GPD2, GPR65, GRIN1,
GRK3, GTPBP1, ID2, IDS, IGF2BP2, IGHM, KIF5C, KLHL21, KNL1, LAMP5, LHX2, LINC00574, LINC00588, LMO4, LMX1B, MAMLD1, MAPK13, MTNAP1, MYCBP2, NAXD, NET1, NOS2, NOTCH2, NRXN2, NUP160,
OXA1L, PCBD1, PHC1, PLXND1, PWP1, QTMAN, RAD9A, RASGRP2, RNMT, SEC22B, SGCB, SPDL1, TBX19, TLE1, TRPM3, TXNRD1, WASF3, WASHC3, ZNF821

Set: CPC006 NCIH1694 6H-m-3m3fbs-80.0
